Organism: Mus musculus
Source: Enrichr library HDSigDB Mouse 2021
Set type: gene signatures collected for Huntington's disease research
Resource: https://www.hdinhd.org/

Genes (266):
Abca2, Acadm, Acadvl, Acot1, Acox3, Actl6b, Acy3, Adam10, Adcyap1r1, Ahi1, Aimp1, Amacr, Ankrd40, Anln, Anxa5, Arsb, As3mt, Asl, Atad1, Atat1, Atp11c, Atp8a1, Bcas1, Btf3, C2cd2,
Capzb, Cdc42bpa, Cdc42ep1, Cdc50a, Cdkn1b, Cers2, Cfdp1, Chd3, Chdh, Chmp2b, Cirbp, Ckap4, Cldn12, Clic4, Clpx, Clybl, Cmtr1, Cnnm3, Cog5, Commd3, Commd8, Coq10a, Cpd, Cpox, Ctsa,
Ctsf, Dcaf8, Dcp1b, Ddx21, Ddx3x, Ddx41, Depdc5, Dgkg, Dhx36, Dis3, Dmac2l, Dock5, Dus3l, Dync2h1, Ednrb, Eif3b, Eif3m, Elapor2, Elavl2, Elp2, Eml2, Enpp6, Eps15, Erap1, Ermn,
Etf1, Exosc6, Fabp7, Fah, Fahd2a, Fam169a, Farsa, Fbxo10, Fbxo22, Fbxo44, Fgf1, Fhl1, Fsd1l, Fubp1, Gabrg1, Ganab, Gcdh, Gcn1, Gdi1, Gigyf2, Git2, Glb1, Glg1, Gmps, Gna12,
Gnai2, Gnao1, Gng11, Golgb1, Gprasp1, Gprin1, Grk2, Gspt2, Gsto1, Hacl2, Hadha, Hadhb, Hap1, Hebp2, Hsd17b11, Ift122, Ift22, Ildr2, Itch, Jam3, Kcnd3, Klhl11, Kndc1, Lancl3, Lcp1,
Lnpep, Lrp1, Lyrm1, M6pr, Macf1, Macrod1, Map2, Map4, Map7d2, Mapda, Mccc1, Metap1, Metap2, Mpdz, Mrfap1, Mri1, Mrpl13, Mrpl3, Mrpl53, Msh6, Msrb2, Mta3, Mtmr6, Myo1c, Myo1d,
Nacad, Nagk, Nde1, Nek7, Nek9, Nelfb, Npm1, Nrip3, Nudt12, Ogfod1, Pafah1b3, Pald1, Pcbd2, Pcdh19, Pck2, Pcsk1n, Pds5a, Pepd, Pfas, Phka2, Pkm, Plcb4, Plekha7, Plppr2, Plrg1,
Plxnb3, Pmm2, Prepl, Prkar1a, Prkra, Psat1, Psme1, Psme2, Ptgr1, Ptpdc1, Ptprn2, Pycr2, Pygm, Pyroxd1, Rab21, Rab31, Rab4a, Rab4b, Rabepk, Ralyl, Ranbp6, Rapgef3, Rasa3, Rassf8, Rbm3,
Rdh11, Rdx, Rictor, Rmdn1, Rmdn3, Rpl10a, Rpl17, Rpl27, Rpl31, Rpl6, Rpl7, Rpl7a, Rps17, Rps2, Rps24, Rps3, Rps4x, Rrbp1, Rsph4a, Rtn3, Rtn4, S100a16, S100a4, Scrn2, Sec23b,
Septin4, Sh3glb2, Shmt2, Sirt2, Smchd1, Smg9, Snd1, Sntb1, Snx1, Snx32, Spryd7, Srsf6, Stard5, Stat1, Stub1, Stx12, Stxbp6, Timp2, Tjp2, Tm7sf2, Tm9sf4, Tmem278, Tomm34, Tpt1, Trim32,
Trip12, Tsn, Tsnax, Tspan15, Ttc3, Tut1, Ubr2, Uck1, Ufl1, Vim, Vipas39, Vldlr, Vps26c, Vps37a, Wdr35, Xrcc5

Gene list: Up-regulated Proteins In Striatum Of 6 Mon HD Q175 Mice Vs Q20 PXD006302
